Gene set: LJP005 MDAMB231 24H-dasatinib-1.11
Species: Homo sapiens
Database: Enrichr library LINCS L1000 Chem Pert
Set type: genes differentially expressed after treatment with a drug or compound
Resource: https://clue.io/

Up-regulated or higher (91):
AKR1C3 ALDOC AMACR AQP1 ASS1 BNIP3 BNIP3L CA12 CACNA2D2 CCPG1 CDKN1C CFB CFH CFI CITED2 COLEC12 CPQ CST3 DDIT4 DDR1 DHCR24 DHRS3 DNAJB2 DNM1 DUSP4
DUSP6 ENO2 ETV1 FAM117A FAM13A FCGBP FOLR1 FOXO4 GLRX HBP1 HCLS1 HLA-DMA HPGD ICAM1 IDS IGF2R IGFBP5 IQGAP2 ISYNA1 ITM2C KDELR3 KYNU LTBP3 MAGEA3 MINDY1
MTSS1 MXI1 NCALD ORAI3 PBXIP1 PDGFRA PNRC1 POLD4 PROM1 PRUNE2 PTCH1 RAB17 RGS2 SALL2 SC5D SCNN1A SDC2 SEL1L3 SERPINA1 SERPINI1 SLC1A1 SLC38A2 SOSTDC1 SOX4 ST3GAL5
STC2 STXBP2 SULT1A1 SULT1A2 SULT1C2 TCIM TMT1A TPD52L1 TPP1 TSC22D3 TXNIP VAT1 VCAN WDTC1 YPEL5 ZMIZ1

Down-regulated or lower (67):
- ATAD2 (ATPase family AAA domain containing 2)
- AURKB (aurora kinase B)
- BIRC5 (baculoviral IAP repeat containing 5)
- BZW2 (basic leucine zipper and W2 domains 2)
- CAV1 (caveolin 1)
- CAVIN1 (caveolae associated protein 1)
- CBR3 (carbonyl reductase 3)
- CCNA2 (cyclin A2)
- CCND1 (cyclin D1)
- CCND2 (cyclin D2)
- CDC20 (cell division cycle 20)
- CDC25A (cell division cycle 25A)
- CDC42 (cell division cycle 42)
- CDCA4 (cell division cycle associated 4)
- CDK1 (cyclin dependent kinase 1)
- CENPU (centromere protein U)
- CEP55 (centrosomal protein 55)
- CKS1B (CDC28 protein kinase regulatory subunit 1B)
- CSE1L (chromosome segregation 1 like)
- CTPS1 (CTP synthase 1)
- CXCL13 (C-X-C motif chemokine ligand 13)
- DKK1 (dickkopf Wnt signaling pathway inhibitor 1)
- DNAJC9 (DnaJ heat shock protein family (Hsp40) member C9)
- DTL (denticleless E3 ubiquitin protein ligase adapter)
- EFNB2 (ephrin B2)
- EIF5A (eukaryotic translation initiation factor 5A)
- ETS1 (ETS proto-oncogene 1, transcription factor)
- FABP5 (fatty acid binding protein 5)
- FABP7 (fatty acid binding protein 7)
- FAR2 (fatty acyl-CoA reductase 2)
- FEN1 (flap structure-specific endonuclease 1)
- FOSL1 (FOS like 1, AP-1 transcription factor subunit)
- GINS1 (GINS complex subunit 1)
- GINS2 (GINS complex subunit 2)
- HMGB2 (high mobility group box 2)
- ITGA6 (integrin subunit alpha 6)
- KPNA2 (karyopherin subunit alpha 2)
- LYZ (lysozyme)
- MAD2L1 (mitotic arrest deficient 2 like 1)
- MCL1 (MCL1 apoptosis regulator, BCL2 family member)
- MCM10 (minichromosome maintenance 10 replication initiation factor)
- MCM3 (minichromosome maintenance complex component 3)
- MCM4 (minichromosome maintenance complex component 4)
- MCM6 (minichromosome maintenance complex component 6)
- MELK (maternal embryonic leucine zipper kinase)
- NIBAN1 (niban apoptosis regulator 1)
- POLE2 (DNA polymerase epsilon 2, accessory subunit)
- PRPF4 (pre-mRNA splicing tri-snRNP complex factor PRPF4)
- RANBP1 (RAN binding protein 1)
- RCC1 (regulator of chromosome condensation 1)
- RRM1 (ribonucleotide reductase catalytic subunit M1)
- RRM2 (ribonucleotide reductase regulatory subunit M2)
- RRS1 (regulator of ribosome synthesis 1)
- SERPINE1 (serpin family E member 1)
- SPDL1 (spindle apparatus coiled-coil protein 1)
- SPTAN1 (spectrin alpha, non-erythrocytic 1)
- SRM (spermidine synthase)
- TACC3 (transforming acidic coiled-coil containing protein 3)
- TLE1 (TLE family member 1, transcriptional corepressor)
- TOP2A (DNA topoisomerase II alpha)
- TPX2 (TPX2 microtubule nucleation factor)
- UBE2C (ubiquitin conjugating enzyme E2 C)
- UBE2S (ubiquitin conjugating enzyme E2 S)
- UCK2 (uridine-cytidine kinase 2)
- USP13 (ubiquitin specific peptidase 13)
- VRK1 (VRK serine/threonine kinase 1)
- ZWINT (ZW10 interacting kinetochore protein)
